Organism: Homo sapiens
Source: Harmonizome dataset Tahoe Therapeutics Tahoe 100M Perturbation Atlas
Set type: drug perturbation
Association: gene-drug perturbation associations by differential expression of gene following drug perturbation
Measurement: gene expression by RNA-seq

Increased expression (100):
- MT2A (metallothionein 2A)
- HSP90AB1 (heat shock protein 90 alpha family class B member 1)
- POTEF (POTE ankyrin domain family member F)
- HSP90AA1 (heat shock protein 90 alpha family class A member 1)
- PKM (pyruvate kinase M1/2)
- TPM3 (tropomyosin 3)
- PPP3CA (protein phosphatase 3 catalytic subunit alpha)
- FTH1 (ferritin heavy chain 1)
- ENO1 (enolase 1)
- CALR (calreticulin)
- PABPC1 (poly(A) binding protein cytoplasmic 1)
- TOP2A (DNA topoisomerase II alpha)
- HNRNPA2B1 (heterogeneous nuclear ribonucleoprotein A2/B1)
- VIM (vimentin)
- EEF2 (eukaryotic translation elongation factor 2)
- HNRNPA1 (heterogeneous nuclear ribonucleoprotein A1)
- KTN1 (kinectin 1)
- BNIP3L (BCL2 interacting protein 3 like)
- LDHA (lactate dehydrogenase A)
- YBX1 (Y-box binding protein 1)
- PDIA6 (protein disulfide isomerase family A member 6)
- CCT5 (chaperonin containing TCP1 subunit 5)
- P4HB (prolyl 4-hydroxylase subunit beta)
- PFN1 (profilin 1)
- CCNL1 (cyclin L1)
- TPM4 (tropomyosin 4)
- MYH9 (myosin heavy chain 9)
- RPL41 (ribosomal protein L41)
- MCL1 (MCL1 apoptosis regulator, BCL2 family member)
- TAGLN2 (transgelin 2)
- HYOU1 (hypoxia up-regulated 1)
- HDGF (heparin binding growth factor)
- MSN (moesin)
- YWHAZ (tyrosine 3-monooxygenase/tryptophan 5-monooxygenase activation protein zeta)
- HSPA8 (heat shock protein family A (Hsp70) member 8)
- NQO1 (NAD(P)H quinone dehydrogenase 1)
- RPL3 (ribosomal protein L3)
- CALM1 (calmodulin 1)
- APLP2 (amyloid beta precursor like protein 2)
- ITGB1 (integrin subunit beta 1)
- TPI1 (triosephosphate isomerase 1)
- FLNB (filamin B)
- SRRM2 (serine/arginine repetitive matrix 2)
- NUP58 (nucleoporin 58)
- PSMA7 (proteasome 20S subunit alpha 7)
- PFDN2 (prefoldin subunit 2)
- PPP1R15A (protein phosphatase 1 regulatory subunit 15A)
- EZR (ezrin)
- EIF4A1 (eukaryotic translation initiation factor 4A1)
- HNRNPR (heterogeneous nuclear ribonucleoprotein R)
- ACTR2 (actin related protein 2)
- SLC2A3 (solute carrier family 2 member 3)
- STMN1 (stathmin 1)
- PLS3 (plastin 3)
- CENPF (centromere protein F)
- ACTN1 (actinin alpha 1)
- ERRFI1 (ERBB receptor feedback inhibitor 1)
- RPS2 (ribosomal protein S2)
- PCBP2 (poly(rC) binding protein 2)
- RRM2 (ribonucleotide reductase regulatory subunit M2)
- APP (amyloid beta precursor protein)
- CALM2 (calmodulin 2)
- SPTBN1 (spectrin beta, non-erythrocytic 1)
- RPS12 (ribosomal protein S12)
- KIF5B (kinesin family member 5B)
- DNAJC5 (DnaJ heat shock protein family (Hsp40) member C5)
- BIRC3 (baculoviral IAP repeat containing 3)
- TCP1 (t-complex 1)
- ANXA1 (annexin A1)
- CXCL1 (C-X-C motif chemokine ligand 1)
- BCLAF1 (BCL2 associated transcription factor 1)
- S100A6 (S100 calcium binding protein A6)
- PA2G4 (proliferation-associated 2G4)
- UBA6 (ubiquitin like modifier activating enzyme 6)
- RPS3 (ribosomal protein S3)
- RBM8A (RNA binding motif protein 8A)
- PRPF8 (pre-mRNA processing factor 8)
- S100A11 (S100 calcium binding protein A11)
- MAP1LC3B (microtubule associated protein 1 light chain 3 beta)
- EIF4B (eukaryotic translation initiation factor 4B)
- TMSB4X (thymosin beta 4 X-linked)
- SNX3 (sorting nexin 3)
- EIF5AL1 (eukaryotic translation initiation factor 5A like 1)
- HNRNPDL (heterogeneous nuclear ribonucleoprotein D like)
- YTHDC1 (YTH N6-methyladenosine RNA binding protein C1)
- DYNC1H1 (dynein cytoplasmic 1 heavy chain 1)
- KIF23 (kinesin family member 23)
- ITGA6 (integrin subunit alpha 6)
- SEC23A (SEC23 homolog A, COPII component)
- RPL4 (ribosomal protein L4)
- HNRNPUL2 (heterogeneous nuclear ribonucleoprotein U like 2)
- RPL37A (ribosomal protein L37a)
- UBC (ubiquitin C)
- AP2M1 (adaptor related protein complex 2 subunit mu 1)
- FGB (fibrinogen beta chain)
- SRRM1 (serine and arginine repetitive matrix 1)
- KARS1 (lysyl-tRNA synthetase 1)
- LDHB (lactate dehydrogenase B)
- ATF4 (activating transcription factor 4)
- YWHAG (tyrosine 3-monooxygenase/tryptophan 5-monooxygenase activation protein gamma)

Decreased expression (100):
PDE4D, ROBO2, GRAMD1B, GAPDH, PITPNC1, TM4SF1, THSD4, BICC1, TFPI2, PARD3, RBM39, PM20D1, FNDC3B, SVIL, ZFAND3, USP34, VPS13B, GLIS3, IER3, CAVIN1, DOCK4, NFAT5, MKLN1, WWOX, ASH1L,
ARIH1, NEGR1, ERBIN, SRGAP1, SIPA1L1, DENND4A, NIPBL, SEMA3A, KYNU, HDAC9, NFE2L2, TTC28, EFNA5, IMMP2L, EXOC6B, OSMR, DSCAM, CYP1B1, ITFG1, MTHFD1L, IGF1R, RAD51B, EIF1, AHNAK, BABAM2,
RPS21, SHANK2, TXNRD1, NEDD4L, PUM2, RERE, FTL, VCL, ASAP1, PTK2, ZNF804A, TBC1D8, NHSL1, EIF4G3, CAMKMT, BASP1, GNB1, CSGALNACT1, RICTOR, NCOA7, PRKN, ANKRD28, MTHFD2L, GNAS, BICD1,
CDH4, SEMA3C, CMIP, LRMDA, RAB7A, TPT1, CUX1, RPLP1, BMP5, PCNX4, ALCAM, MAPK8, FBXL20, ANKRD17, AP3B1, GBE1, RPS24, KHDC4, CFDP1, NTN4, WTAP, DST, IGF2, FUS, RAB1A

Set: Mozavaptan_NCI-H2030
Mozavaptan perturbation in NCI-H2030 cell line (Tahoe Therapeutics)
